Organism: Rattus norvegicus
Source: Enrichr library DrugMatrix
Set type: genes differentially expressed in rat or human cells and tissues after a compound
Resource: https://ntp.niehs.nih.gov/drugmatrix/

Up-regulated or higher (315):
Acaa2, Acd, Acta2, Acyp1, Aif1, Akr1a1, Akr1b1, Alad, Alox15, Amfr, Ankmy2, Ap2m1, Apoa1, Arf4, Arf5, Arid2, Arl8b, Asic3, Atp13a1, Atp5f1a, Atp5f1d, Atp5mc2, Atp5po, Atp6v1c1, Banf1,
Bcas2, Bnip3l, Bpgm, Brd2, Bri3, Bzw1, C1qa, C1qb, C1qbp, C1qc, C2, Calm3, Canx, Capn15, Carhsp1, Cbx5, Ccdc28a, Ccna2, Cdc42, Cdc45, Cdh1, Cdk1, Cdkn2c, Cdr2, Cfl1,
Cib1, Cited4, Ckap5, Clec4a3, Clk2, Cmpk2, Cmtr1, Cndp1, Copb2, Cops6, Coq3, Cox18, Creg1, Creld2, Cse1l, Ctnnbl1, Cuta, Cux1-ps1, Dazap1, Ddx27, Decr1, Dennd5a, Dhrs1, Dhrs11, Dlgap5,
Dnajc8, Dnase1l3, Dusp7, Dynll1, Eif3h, Eif4e2, Eif4ebp1, Emg1, Erp29, Etf1, Ethe1, Exosc2, Exosc4, Fam117a, Fam89b, Farsb, Fbl, Fcf1, Fcgr3a, Fech, Fkbp11, Fn3k, Foxa3, Fth1, Gadd45gip1,
Gars1, Gata1, Gdi2, Gins1, Glod5, Gpnmb, Gripap1, Gsta2, Gypc, H1f0, Hemgn, Hmga2, Hmgb2, Hmgn1, Hmox1, Hnrnpf, Hspe1, Idh3g, Ifit1, Ifit3, Ikzf5, Inpp5f, Irf7, Irf9, Jade1,
Jchain, Pnp, Larp4b, Lcn2, Ldha, Ldhal1, Lgals3bp, LOC100910973, LOC120101643, LOC685548, Lsm5, Lsp1, Lyl1, Lypla2, Maf, Maf1, Mbd3, Mcm4, Mdc1, Mdh2, Med1, Mgat3, Mif, Mmp14, Mob2,
Morc3, Mpp1, Mpst, Mrpl10, Mrpl16, Mrpl17, Mrpl18, Mrpl21, Mrpl43, Mrps12, Mrps30, Mrps35, Mthfd2, Mybl2, Nap1l4, Ncapd2, Ndufa5, Ndufb11, Nherf1, Nipsnap3a, Nme1, Nme2, Npm1, Nucks1, Nudt21,
Oas1k, Oasl, Orm1, Papola, Papss1, Park7, Pcbp1, Pcna, Pdcd6ip, Pdia3, Pgam1, Phospho1, Pmm2, Pnpla2, Pnrc2, Pola2, Popdc2, Ppa1, Ppm1a, Ppp1cc, Ppp1r9b, Ppp3r1, Prdx1, Prdx2, Prps1,
Prpsap2, Psma1, Psma2, Psma5, Psma6, Psmb10, Psmb2, Psmb9, Psmc1, Psmc5, Psmd3, Psmd6, Psme1, Psme2, Psmg1, Ptpa, Pttg1ip, Rab5if, Rab8b, Rack1, Rapsn, Rbm3, RGD1561181, RGD1563521, RGD1564906,
Rgr, Rheb, Rhog, Ripk3, Rnf10, Rnf114, Rnf5, Rnps1, Rpl10, Rpl21, Rpl29, Rpl39, Rpl6, Rps10, Rps17, Rps20, Rps5, Rps8, Rraga, Rrm1, Rrp1, Rsad2, RT1-DMb, S100a9, Samd9,
Scoc, Sdf4, Sf3b2, Sft2d1, Shmt2, Slc25a21, Slc25a3, Slc40a1, Smad5, Smc3, Smox, Smpd1, Snrnp40, Snrpa, Snrpel1, Snx3, Sod1, Sp110, Spc25, Srgn, Srsf11, Ssr2, Stat1, Stat2, Stmp1,
Stradb, Sub1, Supt16h, Tbca, Tgfbr1, Thpol1, Thrap3, Tjap1, Tle5, Tmcc2, Tmem176a, Tnf, Tomm22, Tpt1, Trappc1, Trim28, Ttc1, Tuba1b, Tubb4b, Tubb5, Txn1, Ubald1, Ube2l6, Ube2r2, Ucp2,
Uqcrc2, Urod, Usp1, Usp18, Usp5, Vcam1, Vdac2, Vps29, Wbp2, Ybx1, Ybx3, Zc3h10, Zfp36, Zfp36l2, Zfp414

Down-regulated or lower (285):
Sike1, Sh3bgrl3, Vwf, Sms, Memo1, Chordc1, Gabarap, Zbtb7a, Fgf9, Stk10, Eef1b2, Copa, Eif5, S100a4, Fbxo11, Rps15, Hnrnpm, Fnbp4, Psmb4, Mkrn1, Itm2c, Cdc25b, Hipk1, Inhbe, Ca2,
Brox, Rbm10, Gadd45a, Hnrnpk, Pth2r, Anp32e, Card19, Mxd4, Lig1, Rbbp7, Fbxl5, Tbce, Wipf1, Tmem256, Tmed9, H2az2, Col1a1, Arhgap21, Ibsp, Srd5a3, Arl5c, LOC366772, Slc30a9, Selenop, Nedd4l,
Prph, Ap1s2, Kel, Arap1, Rasa3, Hopx, Nin, Cenpt, Myo9b, Hectd1, Igfbp5, Alas2, Tmpo, Thada, Ilk, Srsf5, Usp32, Flna, Klc1, Nkg7, Dalrd3, Swi5, Abtb1, Haus4, Ddx6,
Tpm2, Pgap6, Guk1, Ostf1, Skap2, Syvn1, Myh9, Ints13, Wdr1, P4hb, B3GNT1, Bach1, Ggh, Gusb, Emb, Ebf1, Ddx50, Hspa8, Ncaph2, Spop, Spcs3, Arl6ip5, Ankrd10, Dek, Trappc2l,
Rnf130, Pmpca, Nfe2, Arhgef3, Crlf3, Ogt, Top1, Prelid1, Cox7b, Slc4a1, Diaph1, Rab29, Fbxw5, C18h18orf32, Uhrf2, Akap17a, Npy, Sparc, Tyrobp, Tagln2, Zfp638, Prg2, Dus1l, Src, Clta,
Mgst1, Trak2, Rps3a, Git2, Hck, Rbpms2, Faap24, Gnb1, Ptpn11, Tcp1, Btf3, Atosb, Ceacam1, Nisch, Tollip, Clk4, Pecr, Rmi1, Uso1, Cd37, Ube2b, Cdc50a, Minpp1, F5, Unc93b1,
Coxfa4l3, Rnaset2, St3gal5, Cdipt, Rbm8a, Rbm39, Tnfsf13, Fgl2, Dnmt1, Rps11, Tmem14c, Sfpq, Brk1, Tpcn1, Rps19, Nxt1, Nop53, Fcnb, Cnot9, Phf2, Tacr1, Eif3a, Secisbp2l, Mmp9, Prr13,
Ip6k1, Lyz2, Serf2, Nup210, Hnrnpu, Tmed7, Tmem50a, Synj1, Hspa5, Resf1, Timm8a1, Lgals3, Pex5, Wdr13, Vim, Sparcl1, Cxcl12, Furin, Jtb, Arrb2, Mki67, Selenof, Sert1, Babam2, Cd53,
C17h6orf62-ps1, Ppp1r18, Mrfap1, Ltap1, Dot1l, Tpm4, Tfrc, Pik3cd, Gbe1, Msrb1, Atp6ap2, Xpo7, Slc38a2, Ran, Pabir1, Gstp1, Msl2, Tk1, Psmc2, Plbd1, Chst10, Plac8, Icam2, Tln1, Usp7,
Gmfg, Baz1a, Vdac3, Cyb561a3, Fam120a, Il16, Lig4, Sdcbp, Rab27a, Rpl23, Cul3, Cnppd1, Rb1, Atp2b1, Gda, Dync1i2, Zc3h15-ps3, Kcna2, Snw1, Rnpep, Stmn1, Acly, Pts, Anxa1, Use1,
Rps6, Sptbn1, Pitpnb, Sod2, Zfp260, Cops4, Septin5, Btg2, Rab6a, Rab24, Dstn, Atp6v0b, Adrb2, Arhgdib, Psme4, Nfe2l2, Pcolce, Fhl1, Sltm, Cbln2, Map4k3, Ptpn6, Fen1, Mrps5, Son,
Pan3, Rpl32, Tmem214, Cavin2, Os9, Csrp1, Ptpn18, Strip1, Brpf1, Usp3

Set: Carbon Tetrachloride-1175 mg/kg in Corn Oil-Rat-Bone marrow-1d
